Organism: Homo sapiens
Source: Harmonizome dataset CM4AI KOLF21J CRISPRi Gene Perturbation Atlas
Set type: gene perturbation
Association: gene-gene perturbation associations by differential expression of gene A following perturbation of gene B
Measurement: gene expression by RNA-seq

Increased expression (243):
GJD2 COX7A1 TMEM229B P2RY8 LTC4S GPR4 P3H3 CHRNG IZUMO3 UNC13C SLC25A45 RAB41 FOXD1 MAP1LC3C C1QTNF1 ZNF257 C1QL2 PRRT4 SH3TC1 MIP TLR7 OR51B5 PAK1 CLDN2 OR2AG1
CCL5 GJB1 THRSP ADAMTSL2 MGARP TNS4 RGPD3 FABP12 MLNR IFI6 LONRF2 GNRHR UBE2U BRINP3 SLC39A4 PAX5 SYCP3 CSMD3 FETUB DMRTC1B ASB10 DIRAS2 GPR20 RD3 TAL2
CRYGB CCR9 LOC124901872 H2BC3 SPATA46 RTL5 MAB21L4 IRAG2 GNGT2 SPATS1 TMOD4 GPR34 GPR35 GSTT4 LY6L ACP7 LRTM3 CSNK2A2IP SPMIP1 LY6S C17orf114 LOC124906010 CD8B2 GNG5B H4C14
H3C14 LDB3 ZG16 CXCL13 PRDM7 SYT15 CCDC42 ACE2 MMD2 WNT9B GDF9 SHC4 MTMR11 GTSF1 NGEF MAGIX LY6K SPRR2F FIMP1 TBC1D3L SLC2A2 TMPRSS6 ACSL5 FCMR MYL10
TSPAN1 LY6H CACNG2 PRTN3 SMIM22 CRYBA4 PCDHGB7 PALMD GFI1B MYF5 RSAD2 ZSCAN4 ITGA11 KRT17 MFSD6L MC5R GPR12 CALML6 PDCD1 HSF4 CYP4X1 CMTM5 NGFR DEFA5 CH25H
CTXN2 ERICH6 C11orf16 SLC6A12 ZNF843 CATIP GABRR1 LRRK2 EMP1 ENTPD8 DNTT F2RL2 GOLGA6C HIF3A GABRB1 PSMD7 EFCAB9 HLA-DOB RSPH10B2 SAMD5 C11orf91 PRPH HRCT1 SLITRK1 ART3
PITX3 GHRH APOA5 HLA-DQB1 MB TMEM88 TGM6 DLG4 PPP1R27 RBM20 KAT2B SULT6B1 RDH16 GYS2 CHRNA10 STEAP4 PNLDC1 SLC10A6 AKAP5 ALDH1A1 BIN2 LY6G6D SLA LOXHD1 GPBAR1
OR4D1 ROM1 SDR42E2 GPR146 GALNT15 NKX6-1 MZF1 METAP1D FRS3 TFCP2L1 NDUFB3 PER3 MRPS23 MRPL43 ALDH7A1 SNX4 RANBP2 FHOD1 KCND3 CDKN2A KLHL18 SLC25A4 MYO1A IKZF4 SLC9A7
MCPH1 HYOU1 PAQR5 KIF2C PARN RRP36 L3MBTL3 SEMA7A SMOC1 SIK1 RO60 MNAT1 FAR1 MGAT4A NUDT21 MAGI3 SMAP1 TMEM18 MAP4K2 ZNF444 THOP1 XYLT2 THEM4 ZBTB43 PKD1L2
SRSF12 PPP2CA MID1 TNIP2 SGPL1 ACER2 AGO1 ASTN2 FGGY FGD6 PHLDB2 KLHDC8B TTC39B SNX33 CEP126 EPS8L1 STRN4 AJUBA

Decreased expression (108):
- RGL4 (ral guanine nucleotide dissociation stimulator like 4)
- COL4A3 (collagen type IV alpha 3 chain)
- MAPK8IP2 (mitogen-activated protein kinase 8 interacting protein 2)
- PORCN (porcupine O-acyltransferase)
- CYP2J2 (cytochrome P450 family 2 subfamily J member 2)
- PLGLB1 (plasminogen like B1)
- SLC24A4 (solute carrier family 24 member 4)
- ZNF582 (zinc finger protein 582)
- ZNF677 (zinc finger protein 677)
- HSF5 (heat shock transcription factor 5)
- PCDHA6 (protocadherin alpha 6)
- OR2H2 (olfactory receptor family 2 subfamily H member 2)
- RGPD5 (RANBP2 like and GRIP domain containing 5)
- EDEM2 (ER degradation enhancing alpha-mannosidase like protein 2)
- DUSP12 (dual specificity phosphatase 12)
- UPB1 (beta-ureidopropionase 1)
- TNNI1 (troponin I1, slow skeletal type)
- SPINK2 (serine peptidase inhibitor Kazal type 2)
- LEP (leptin)
- ACTG2 (actin gamma 2, smooth muscle)
- GPR78 (G protein-coupled receptor 78)
- ANPEP (alanyl aminopeptidase, membrane)
- FAM167B (family with sequence similarity 167 member B)
- SLA2 (Src like adaptor 2)
- CCDC13 (coiled-coil domain containing 13)
- CRLF2 (cytokine receptor like factor 2)
- CBX8 (chromobox 8)
- ZNF521 (zinc finger protein 521)
- AMBP (alpha-1-microglobulin/bikunin precursor)
- NPTX2 (neuronal pentraxin 2)
- KLK5 (kallikrein related peptidase 5)
- NOXA1 (NADPH oxidase activator 1)
- CD200R1 (CD200 receptor 1)
- ACP3 (acid phosphatase 3)
- MISP3 (MISP family member 3)
- EIF4EBP3 (eukaryotic translation initiation factor 4E binding protein 3)
- ADRA2A (adrenoceptor alpha 2A)
- DGCR6 (DiGeorge syndrome critical region gene 6)
- PCNA (proliferating cell nuclear antigen)
- MIEF2 (mitochondrial elongation factor 2)
- FNDC11 (fibronectin type III domain containing 11)
- KCNA2 (potassium voltage-gated channel subfamily A member 2)
- VSIG1 (V-set and immunoglobulin domain containing 1)
- ZNF554 (zinc finger protein 554)
- COA5 (cytochrome c oxidase assembly factor 5)
- TDRD12 (tudor domain containing 12)
- ENPP4 (ectonucleotide pyrophosphatase/phosphodiesterase 4)
- ELAVL3 (ELAV like RNA binding protein 3)
- HACD2 (3-hydroxyacyl-CoA dehydratase 2)
- NPTX1 (neuronal pentraxin 1)
- IKZF1 (IKAROS family zinc finger 1)
- PCDHGA10 (protocadherin gamma subfamily A, 10)
- MAP1LC3B (microtubule associated protein 1 light chain 3 beta)
- HCCS (holocytochrome c synthase)
- FZD2 (frizzled class receptor 2)
- PNMT (phenylethanolamine N-methyltransferase)
- CD9 (CD9 molecule)
- STMN3 (stathmin 3)
- STAC (SH3 and cysteine rich domain)
- GCC2 (GRIP and coiled-coil domain containing 2)
- SATL1 (spermidine/spermine N1-acetyl transferase like 1)
- CD59 (CD59 molecule (CD59 blood group))
- NAP1L3 (nucleosome assembly protein 1 like 3)
- CLPB (ClpB family mitochondrial disaggregase)
- SHC3 (SHC adaptor protein 3)
- TMEM269 (transmembrane protein 269)
- TICAM2 (TIR domain containing adaptor molecule 2)
- AGER (advanced glycosylation end-product specific receptor)
- ASPNAT (aspartate N-acetyltransferase)
- BTN3A1 (butyrophilin subfamily 3 member A1)
- LONP2 (lon peptidase 2, peroxisomal)
- ZXDB (zinc finger X-linked duplicated B)
- PACRG (parkin coregulated)
- METTL21A (methyltransferase 21A, HSPA lysine)
- ARHGAP25 (Rho GTPase activating protein 25)
- CBX4 (chromobox 4)
- STRBP (spermatid perinuclear RNA binding protein)
- TUBD1 (tubulin delta 1)
- CPT1B (carnitine palmitoyltransferase 1B)
- RWDD2A (RWD domain containing 2A)
- NDFIP2 (Nedd4 family interacting protein 2)
- RBBP4 (RB binding protein 4, chromatin remodeling factor)
- H2AZ2 (H2A.Z variant histone 2)
- TAF7 (TATA-box binding protein associated factor 7)
- ERCC3 (ERCC excision repair 3, TFIIH core complex helicase subunit)
- RGS2 (regulator of G protein signaling 2)
- ZRSR2 (zinc finger CCCH-type, RNA binding motif and serine/arginine rich 2)
- ZNF274 (zinc finger protein 274)
- ISM1 (isthmin 1)
- NPRL2 (NPR2 like, GATOR1 complex subunit)
- B3GALNT2 (beta-1,3-N-acetylgalactosaminyltransferase 2)
- RER1 (retention in endoplasmic reticulum sorting receptor 1)
- DNASE1 (deoxyribonuclease 1)
- TMEM115 (transmembrane protein 115)
- ZNF878 (zinc finger protein 878)
- GPR139 (G protein-coupled receptor 139)
- PDZRN3 (PDZ domain containing ring finger 3)
- ANGPTL1 (angiopoietin like 1)
- SOS2 (SOS Ras/Rho guanine nucleotide exchange factor 2)
- PWP2 (PWP2 small subunit processome component)
- TMEM127 (transmembrane protein 127)
- L1TD1 (LINE1 type transposase domain containing 1)
- CSK (C-terminal Src kinase)
- PAIP2 (poly(A) binding protein interacting protein 2)
- RAI2 (retinoic acid induced 2)
- FBXO48 (F-box protein 48)
- ATP5F1B (ATP synthase F1 subunit beta)
- UBP1 (upstream binding protein 1)

Gene list: SPRN
shadow of prion protein homolog (zebrafish).  (NCBI Entrez Gene Database, 503542)
